# CPC008 PC3 24H-ncgc00167094-01-10.0

Organism: Homo sapiens
Source: Enrichr library LINCS L1000 Chem Pert
Set type: genes differentially expressed after treatment with a drug or compound
Resource: https://clue.io/

Up-regulated or higher (94):
ADCYAP1, ADH5, AK2, AKT1, ANGEL2, ANKRA2, APEH, APOE, AQP1, ARHGAP15, ARHGAP28, ARHGEF3, ARIH1, ATF1, ATP2B1, ATP9B, ATXN10, B4GALT4, BABAM2, BAHCC1, BLNK, BLOC1S1, CA14, CACNG5, CASP1,
CD8B, CDC25B, CDKN2D, CEP76, CFH, CLDN15, CLDN7, CLN5, CNPY2, CORO1A, CREM, CYP2R1, DFFA, DMWD, DPM2, ECD, EMC7, EPOR, EPS8, ERG, FOSL2, FSTL3, FUBP1, GOLGB1, GPRASP3,
HESX1, HLF, HNRNPH3, IL16, IPO9, ITGA2B, ITGB3, JPT2, KAT7, KHDRBS3, KIF18B, KIRREL1, KLHL21, MAU2, NABP1, NOS3, NPBWR2, NR2F6, PMP22, PMPCA, PNLIPRP2, POLR1HASP, PPP1R17, PRY, RARB,
REX1BD, SEC22B, SLC14A2, ST3GAL6, TBXA2R, TMEM97, UTP25, VAV3, ZNF783, ZNF839, ZNF93, ZNHIT1, ZNHIT2, ZPBP, ZRSR2, ZSCAN12, ZSCAN16, ZYX, ZZEF1

Down-regulated or lower (37):
ABCB6 ANKRD12 BDH2 CD24 CD81 CLCNKB CLEC5A CLN3 CLTA CNOT4 CPNE6 CPOX CR2 CROCCP3 CYLC1 EP300 FGF2 HMOX1 IGFALS IKBKE INHBE IPPK KIF14 KLHL27 LRRC41
MAP2K2 MAPKAPK2 NCR3 NOX4 NRAS PAFAH1B1 PHC1 PLA2G2E PRKACA TRAM2 TRIM2 YRDC
